Organism: Homo sapiens
Source: Enrichr library LINCS L1000 Chem Pert
Set type: genes differentially expressed after treatment with a drug or compound
Resource: https://clue.io/

Up-regulated or higher (102):
- ACKR3 (atypical chemokine receptor 3)
- ADD3 (adducin 3)
- AKR1B10 (aldo-keto reductase family 1 member B10)
- AKR1C1 (aldo-keto reductase family 1 member C1)
- AKR1C2 (aldo-keto reductase family 1 member C2)
- AKR1C3 (aldo-keto reductase family 1 member C3)
- ALDH2 (aldehyde dehydrogenase 2 family member)
- ALDH3A1 (aldehyde dehydrogenase 3 family member A1)
- AQP3 (aquaporin 3 (Gill blood group))
- BCL6 (BCL6 transcription repressor)
- BDH2 (3-hydroxybutyrate dehydrogenase 2)
- BTN3A2 (butyrophilin subfamily 3 member A2)
- C1orf115 (chromosome 1 open reading frame 115)
- C1QB (complement C1q B chain)
- C1RL (complement C1r subcomponent like)
- C1S (complement C1s)
- CA12 (carbonic anhydrase 12)
- CBR3 (carbonyl reductase 3)
- CEBPA (CCAAT enhancer binding protein alpha)
- CEBPD (CCAAT enhancer binding protein delta)
- CES1 (carboxylesterase 1)
- CHI3L1 (chitinase 3 like 1)
- CLU (clusterin)
- CP (ceruloplasmin)
- CREG1 (cellular repressor of E1A stimulated genes 1)
- CRIP1 (cysteine rich protein 1)
- CSTA (cystatin A)
- CTSL (cathepsin L)
- CTSO (cathepsin O)
- CYP4B1 (cytochrome P450 family 4 subfamily B member 1)
- CYP4F3 (cytochrome P450 family 4 subfamily F member 3)
- DDX3Y (DEAD-box helicase 3 Y-linked)
- EAPP (E2F associated phosphoprotein)
- EPHX1 (epoxide hydrolase 1)
- EPHX2 (epoxide hydrolase 2)
- F13A1 (coagulation factor XIII A chain)
- FAM13A (family with sequence similarity 13 member A)
- FOLR1 (folate receptor alpha)
- GAA (alpha glucosidase)
- GAS1 (growth arrest specific 1)
- GLRX (glutaredoxin)
- GLUL (glutamate-ammonia ligase)
- GOLGA8A (golgin A8 family member A)
- GPNMB (glycoprotein nmb)
- GSAP (gamma-secretase activating protein)
- GSTA1 (glutathione S-transferase alpha 1)
- GSTA4 (glutathione S-transferase alpha 4)
- HNMT (histamine N-methyltransferase)
- HSPA1A (heat shock protein family A (Hsp70) member 1A)
- IDO1 (indoleamine 2,3-dioxygenase 1)
- IFIT1 (interferon induced protein with tetratricopeptide repeats 1)
- IFT27 (intraflagellar transport 27)
- IGHMBP2 (immunoglobulin mu DNA binding protein 2)
- KDM3A (lysine demethylase 3A)
- KLHDC2 (kelch domain containing 2)
- KRT13 (keratin 13)
- KRT15 (keratin 15)
- MAFB (MAF bZIP transcription factor B)
- ME1 (malic enzyme 1)
- MERTK (MER proto-oncogene, tyrosine kinase)
- MSRB1 (methionine sulfoxide reductase B1)
- MUC1 (mucin 1, cell surface associated)
- MYO5C (myosin VC)
- NRN1 (neuritin 1)
- NUPR1 (nuclear protein 1, transcriptional regulator)
- PAN2 (poly(A) specific ribonuclease subunit PAN2)
- PAPSS2 (3'-phosphoadenosine 5'-phosphosulfate synthase 2)
- PDZK1IP1 (PDZK1 interacting protein 1)
- PELI2 (pellino E3 ubiquitin protein ligase family member 2)
- PENK (proenkephalin)
- PGD (phosphogluconate dehydrogenase)
- PIR (pirin)
- PLAAT4 (phospholipase A and acyltransferase 4)
- PRKCB (protein kinase C beta)
- PRODH (proline dehydrogenase 1)
- PRUNE2 (prune homolog 2 with BCH domain)
- RAB31 (RAB31, member RAS oncogene family)
- RAP1GAP (RAP1 GTPase activating protein)
- RPL31 (ribosomal protein L31)
- RPS4Y1 (ribosomal protein S4 Y-linked 1)
- SCNN1A (sodium channel epithelial 1 subunit alpha)
- SCPEP1 (serine carboxypeptidase 1)
- SELENBP1 (selenium binding protein 1)
- SELENOP (selenoprotein P)
- SEMA6A (semaphorin 6A)
- SERINC5 (serine incorporator 5)
- SERPINA1 (serpin family A member 1)
- SH3YL1 (SH3 and SYLF domain containing 1)
- SLPI (secretory leukocyte peptidase inhibitor)
- SQSTM1 (sequestosome 1)
- SULT1A1 (sulfotransferase family 1A member 1)
- SULT1A2 (sulfotransferase family 1A member 2)
- TMT1A (thiol methyltransferase 1A)
- TNS1 (tensin 1)
- TRAPPC6A (trafficking protein particle complex subunit 6A)
- TSC22D3 (TSC22 domain family member 3)
- TSPAN6 (tetraspanin 6)
- TSPAN7 (tetraspanin 7)
- TST (thiosulfate sulfurtransferase)
- UBA7 (ubiquitin like modifier activating enzyme 7)
- UBE2L6 (ubiquitin conjugating enzyme E2 L6)
- WASHC3 (WASH complex subunit 3)

Down-regulated or lower (81):
- PLK2 (polo like kinase 2)
- SEPTIN9 (septin 9)
- BACE2 (beta-secretase 2)
- CAVIN1 (caveolae associated protein 1)
- MCAM (melanoma cell adhesion molecule)
- LIF (LIF interleukin 6 family cytokine)
- TGFBI (transforming growth factor beta induced)
- PFKP (phosphofructokinase, platelet)
- SERPINE1 (serpin family E member 1)
- G0S2 (G0/G1 switch 2)
- PLAUR (plasminogen activator, urokinase receptor)
- PMEPA1 (prostate transmembrane protein, androgen induced 1)
- CXCL8 (C-X-C motif chemokine ligand 8)
- CAB39 (calcium binding protein 39)
- EIF5A (eukaryotic translation initiation factor 5A)
- CCN1 (cellular communication network factor 1)
- GALNT6 (polypeptide N-acetylgalactosaminyltransferase 6)
- PRMT1 (protein arginine methyltransferase 1)
- RAD23B (RAD23 nucleotide excision repair protein B)
- RAB20 (RAB20, member RAS oncogene family)
- BZW2 (basic leucine zipper and W2 domains 2)
- PHLDA1 (pleckstrin homology like domain family A member 1)
- FXYD5 (FXYD domain containing ion transport regulator 5)
- HMGA1 (high mobility group AT-hook 1)
- TGFA (transforming growth factor alpha)
- TUBA4A (tubulin alpha 4a)
- MYBL2 (MYB proto-oncogene like 2)
- TPM2 (tropomyosin 2)
- ALDH1A3 (aldehyde dehydrogenase 1 family member A3)
- PBX3 (PBX homeobox 3)
- GPRC5A (G protein-coupled receptor class C group 5 member A)
- SPRY2 (sprouty RTK signaling antagonist 2)
- CCND1 (cyclin D1)
- CDC42 (cell division cycle 42)
- AKAP12 (A-kinase anchoring protein 12)
- SEMA3C (semaphorin 3C)
- ACTN1 (actinin alpha 1)
- IL13RA2 (interleukin 13 receptor subunit alpha 2)
- PRPF4 (pre-mRNA splicing tri-snRNP complex factor PRPF4)
- OSBPL10 (oxysterol binding protein like 10)
- SERPINB2 (serpin family B member 2)
- MCM10 (minichromosome maintenance 10 replication initiation factor)
- TPM1 (tropomyosin 1)
- FOSL1 (FOS like 1, AP-1 transcription factor subunit)
- RASA1 (RAS p21 protein activator 1)
- LGALS1 (galectin 1)
- GALNT14 (polypeptide N-acetylgalactosaminyltransferase 14)
- PNP (purine nucleoside phosphorylase)
- FHL2 (four and a half LIM domains 2)
- CTNNAL1 (catenin alpha like 1)
- ID1 (inhibitor of DNA binding 1)
- PHLDA2 (pleckstrin homology like domain family A member 2)
- ZBED2 (zinc finger BED-type containing 2)
- TM4SF1 (transmembrane 4 L six family member 1)
- TGM2 (transglutaminase 2)
- LPL (lipoprotein lipase)
- DUSP4 (dual specificity phosphatase 4)
- TNFRSF21 (TNF receptor superfamily member 21)
- MEX3D (mex-3 RNA binding family member D)
- F3 (coagulation factor III, tissue factor)
- MAFF (MAF bZIP transcription factor F)
- CST6 (cystatin E/M)
- TNFRSF12A (TNF receptor superfamily member 12A)
- MSMB (microseminoprotein beta)
- L1CAM (L1 cell adhesion molecule)
- JUN (Jun proto-oncogene, AP-1 transcription factor subunit)
- KLK6 (kallikrein related peptidase 6)
- DTL (denticleless E3 ubiquitin protein ligase adapter)
- AREG (amphiregulin)
- ANXA3 (annexin A3)
- THBS1 (thrombospondin 1)
- SAMD4A (sterile alpha motif domain containing 4A)
- ITGB5 (integrin subunit beta 5)
- SRM (spermidine synthase)
- IER3 (immediate early response 3)
- GATA3 (GATA binding protein 3)
- HBEGF (heparin binding EGF like growth factor)
- RFTN1 (raftlin, lipid raft linker 1)
- GADD45A (growth arrest and DNA damage inducible alpha)
- MMP7 (matrix metallopeptidase 7)
- CLTB (clathrin light chain B)

Set: LJP006 BT20 24H-canertinib-3.33
